Organism: Homo sapiens
Source: Enrichr library LINCS L1000 Chem Pert
Set type: genes differentially expressed after treatment with a drug or compound
Resource: https://clue.io/

Up-regulated or higher (42):
ELANE, DUSP6, CADM1, CEBPD, MBP, EGR1, TIAM1, GADD45A, OAT, EIF1AY, TIMM22, FOLR1, CYP1B1, KLF6, AZU1, ASRGL1, ATF3, THBS1, PTCH1, EMX2, OLFML2A, MYC, PRG2, VNN1, CCNB1IP1,
ST6GALNAC2, SAT1, HOMER2, NCAM1, FOXO1, MAN2B1, MT1E, CCND2, PSPH, IL1B, SERPINB2, ADAMTS1, CLC, ABAT, MT1F, IGFBP2, MT1X

Down-regulated or lower (34):
- AKR1B10 (aldo-keto reductase family 1 member B10)
- CBR3 (carbonyl reductase 3)
- PCSK1 (proprotein convertase subtilisin/kexin type 1)
- STEAP1 (STEAP family member 1)
- RPL39L (ribosomal protein L39 like)
- C6orf62 (chromosome 6 open reading frame 62)
- CA12 (carbonic anhydrase 12)
- ADCY1 (adenylate cyclase 1)
- CX3CR1 (C-X3-C motif chemokine receptor 1)
- HMOX1 (heme oxygenase 1)
- C1S (complement C1s)
- LAP3 (leucine aminopeptidase 3)
- CEACAM5 (CEA cell adhesion molecule 5)
- POLE2 (DNA polymerase epsilon 2, accessory subunit)
- CHI3L2 (chitinase 3 like 2)
- AKR1C1 (aldo-keto reductase family 1 member C1)
- SERPINA1 (serpin family A member 1)
- DDIT4 (DNA damage inducible transcript 4)
- SCD (stearoyl-CoA desaturase)
- LY6D (lymphocyte antigen 6 family member D)
- FABP4 (fatty acid binding protein 4)
- HSPA8 (heat shock protein family A (Hsp70) member 8)
- XIST (X inactive specific transcript)
- NR2F6 (nuclear receptor subfamily 2 group F member 6)
- ID2 (inhibitor of DNA binding 2)
- IGKV1-5 (immunoglobulin kappa variable 1-5)
- GPX2 (glutathione peroxidase 2)
- IGL (immunoglobulin lambda locus)
- FABP5 (fatty acid binding protein 5)
- C2CD5 (C2 calcium dependent domain containing 5)
- NGRN (neugrin, neurite outgrowth associated)
- IL32 (interleukin 32)
- THAP11 (THAP domain containing 11)
- AKR1C2 (aldo-keto reductase family 1 member C2)

Gene list: LJP005 HS578T 3H-LDN-193189-3.33
